# HOXD3

Organism: Homo sapiens
Source: CM4AI KOLF21J CRISPRi Gene Perturbation Atlas, Harmonizome

Up-regulated genes (251):
ZBBX, USH2A, GPX5, CENPO, SRM, CITED4, NGB, SELE, FLACC1, LDLRAD1, KRT15, ZNF492, FMOD, CRYBA4, CFAP184, CPLANE2, AHSG, UNC45B, PAX7, C16orf46, ACSS2, SAXO4, ACSBG2, CFAP53, OLIG1,
ENTPD3, S100A2, SV2B, APOB, STEAP1B, KIF12, GGT5, LAMP5, OR1L8, IL15RA, TBC1D26, LITAF, TRHR, DCAF12L2, CELA3B, VCX, DCST1, RIIAD1, ALOXE3, CIITA, AMIGO1, XBP1, LY6S, ADGRF3, FBXO4,
ENTPD8, IL1R1, BIRC3, BAZ1A, NHERF4, GYS2, TRNP1, WFDC11, BANF2, TPTE, PSD2, ZNF575, ENPP6, IL22RA1, LOC124903233, PSKH2, SPAG8, CRYGS, VSTM5, POPDC2, MAP3K19, LCN15, CBLIF, FCGR2A, FAM167B,
NDST4, MEIG1, DET1, RASL10A, PSKH1, C1orf105, HOXB1, IFI6, SIX6, H3C12, PTPRQ, TEKT5, KCNK15, SLC25A41, UGT1A8, BAIAP2L2, CARD9, AGXT2, BLOC1S2, FITM1, DEFB134, ARHGAP40, TSPAN9, POF1B, IL2RB,
FAM163A, KLHL35, MIP, ITGAM, ANKRD62, ACTL8, FABP12, TGM1, GNG7, FCMR, NWD2, IL11, ATP1A4, MPPED1, GLYAT, SCGB1A1, GPR179, VN1R1, CCDC15, ADAMTS15, RNF183, CHIT1, FMO1, SLC6A13, KISS1,
GOLGA6C, PCDHB11, PRAP1, RRM2, CHAT, RBBP8NL, LONRF2, TUBB1, ABHD2, PLD3, ALDH3B2, TMEM196, ZNF22, SLC17A6, TFB1M, FHOD1, TEKT1, METTL2A, COL24A1, H4C12, GBP4, PRSS50, CD69, DRC5, CFAP57,
GGN, SLC10A5, ADAM8, CELF3, SSTR5, ACOT4, CYP2A6, PIAS3, FBXL22, MEGF6, SCIN, IFITM10, APOL1, MKLN1, UBD, SNAP29, PLEKHM1, CENPU, AQP1, DACT3, CYGB, TTC24, KLRK1, GPRC5D, SLC31A2,
FXYD3, GBA3, SCNN1G, CDKL4, AMPH, SLC38A8, RGCC, VWA7, ATG4A, ADGB, NTSR2, GSTT4, C5AR2, SH2B1, ADAM18, GIMAP4, DEFB135, PGS1, TEX26, HAPLN2, TMEM191B, HRCT1, CCDC68, CFAP43, ABCB5,
IRF3, SLC25A45, AMDHD1, NANOG, NPAP1, DNASE1, TAS2R1, HSD17B13, IFNGR2, FANCM, OR5B21, COX7B2, NT5DC2, ANKRD55, CPLX1, PODN, CARS1, PLK5, CCDC87, SPATA22, SHOX2, GMFG, KANSL2, CCDC17, GDF10,
DUSP29, CKAP5, TMPRSS7, ZSWIM9, EIF2A, MMP3, LRRC51, TMEM255A, LRRC3C, CHSY3, TIGD4, FRMPD1, PPDPFL, MAU2, BCO1, TAS2R3, ITIH6, MRPL13, CALCB, TMEM71, YY2, KCNK3, NEK9, TMEM45B, MCM3AP,
PLEK2
